Organism: Homo sapiens
Source: Enrichr library LINCS L1000 Chem Pert
Set type: genes differentially expressed after treatment with a drug or compound
Resource: https://clue.io/

Up-regulated or higher (29):
AKAP13, ZWINT, AAGAB, ATOSB, PTN, C2CD5, PRDM16, NCAPD2, DLEC1, NEU2, UBR7, IFT122, SHTN1, IGF1R, DYNC1LI2, ARID4B, DNMT1, JMJD7, ADH5, DSP, L1TD1, ELK4, IGFBP1, PTPN21, PIGF,
BTF3P11, NPEPL1, L1CAM, INF2

Down-regulated or lower (5):
FGF2, DNPH1, TERF2IP, HEG1, CAPRIN1

Gene set: CPC009 PC3 24H-BRD-K61981833-10.0
